Organism: Homo sapiens
Source: Harmonizome dataset NIBR DRUG-seq U2OS MoA Box Gene Expression Profiles
Set type: drug perturbation
Association: gene-drug perturbation associations by differential expression of gene following drug perturbation
Measurement: gene expression by RNA-seq

Increased expression (4):
- RPL23 (ribosomal protein L23)
- TNNT1 (troponin T1, slow skeletal type)
- MYL2 (myosin light chain 2)
- THOC6 (THO complex subunit 6)

Decreased expression (2):
INPP5J, PPP2R2A

Set: AA-97-XP63_0.1uM
Dose=0.1uM, Sertraline, 5-HT Reuptake Inhibitors targeting SLC6A3, SLC6A4 (Novartis, 68617)
Link: https://pubchem.ncbi.nlm.nih.gov/compound/68617
